SRSF4 (DataSet_02_154)
Homo sapiens, KnockTF

Method: differential expression after knockdown or knockout of a transcription factor or cofactor; direction is not given

Most changed genes, in the source's order (500):
MAGED4 ARK2C LSAMP LGI2 NBEA YBX2 PRDM16 LRIG1 FAM153A ANK2 MYO1H GGN ALS2CL TMCC3 SLC13A5 RRAGD TG RUNX1T1 C9orf153 TNFRSF6B VWA3B RPH3A TGFB2 MX1 SLC17A8
PPP2R2C LARGE1 TMEM132B GREB1 TBC1D3C SLC6A13 TEKT5 NLRC5 MAGEA10 CNTN3 KCNH3 TMPRSS15 KCNMA1 LTF CPM MYO10 EBF1 SERPINB8 TSHZ2 KLHDC8A KLKB1 MYO7B SYN3 MT1G SLC5A1
PLEK ANKRD44 CCL27 SLC22A15 SPACA3 PROX1 DUOX1 MT1H DRC3 CYP11A1 TMEM40 APC2 TFAP2E MRO FGD5 PRSS12 DNAAF8 HSPB7 C12orf75 NGEF ABCG2 DNAH2 DCDC2B GASK1A ABI3BP
NFASC AS3MT NEDD9 TAC1 CDHR2 COL5A3 IL5RA MEFV SORL1 FAM171B AK5 GPR61 PLXDC1 FBLN2 RTKN2 TNS4 SH3D19 SLC8A2 ULK2 WDR64 GRAMD2A ARC OSBPL1A TNFAIP6 SATB1
CCN6 AMOT DMRTC2 TKTL2 TNFRSF9 DAB2IP APOA2 GRAMD1B HAS1 LRFN3 SPTBN5 PIK3R5 RBMS1 PCDHGA7 CKM MYCT1 S1PR3 ACSM2B MGAM CALR3 RAB36 TRPV5 EPO CMTM5 TEKTIP1
MYRIP PTGES CATSPER4 FZD3 AQP9 ECM2 PLCD4 CHST5 PCNX2 FBN3 FADS6 CD7 SCUBE2 CCDC149 LOC100132215 SCARF2 OR13A1 KISS1R HGD MYL11 BCHE PLS3 TRIM2 GARIN1B C1orf141
GAB4 CHRNB4 COL5A1 CHRFAM7A KLK7 CPA4 MT1X TNS3 MMRN1 ATP6V1C2 KCNJ16 SLC2A6 KLF17 PAX5 ANKFN1 TIPE2 USHBP1 CACNA1B MFAP4 RBMXL2 GDPD4 PIGY IL5 DPYD SYNE2
DMKN ROBO1 ACP5 MPO MAPK8IP2 ARHGEF5 ADCYAP1R1 COL20A1 RNF144B MMP13 NDST4 IL17RD LGSN CATSPERT EXTL1 SYCE1 CYP4F3 MOG FXYD7 AQP7 RPA4 SLC23A1 STPG4 SLC16A3 RDH12
TEX101 C9orf43 MUC12 INCA1 FAM107B PLXNA2 TECTA CRYBB1 RASAL1 PMFBP1 NR3C2 TMEM71 RFTN1 ZNF556 BST1 CILP2 SH2D4B TCL1A LRAT LY96 LAMC3 SEMA3C GRIA2 KRT27 OR4F21
MAGEA11 KCNJ15 MAB21L4 SPSB1 ABCC11 PGC LSP1 TMEM232 TMPRSS5 H3C12 SYTL2 ABTB2 LINC03040 C10orf55 GOLGA8IP FNTB PI16 SCARNA2 GSDMC CCDC85B CTSE SQOR B4GALT6 PKD1L2 IFIT1
ZBTB20 ATP1A2 ROS1 EYA2 CAMK2A IRAG1 TLL2 ABLIM1 NTSR1 SEC14L5 CGB2 LCT GNAL MEP1B KCNN3 CLVS2 LRFN5 ZC3H11D HSPA12A NLRC3 PLAAT5 CCDC110 STK32A GAP43 BEGAIN
RTN4RL1 DMBT1 SBK1 LY6G6F FGFR1 C16orf86 RUNX3 CIDEC TRIM9 H4C2 CC2D2B THAP10 OTOF MTUS1 ZDHHC1 ABCC6P1 H2BC3 RARB SGCG TMEM59L RASL10A PITX3 GABRG2 PCDH12 SYNPO
SERPINC1 BRSK2 FRY ARHGEF37 REEP1 ANKRD33 COLQ H3C13 MS4A2 TNIP3 CADPS2 ACTC1 ASB16 GABRB1 EYS KIF19 ZFP2 LOC100268168 CLDN23 H1-5 CEACAM21 CDH8 NHSL1 HNF4A RRN3P2
HTRA3 NLRP4 SLC16A4 MS4A13 SPOCK2 LINC01816 ADAM22 FGR LMO3 NLRC4 HPCAL4 GUCY2D EMX1 DISP1 PDLIM3 DRGX SCN3B OR51E2 LRRN2 RAB37 ERC2 THSD4 LDLRAD2 DKFZp434J0226 LOC63930
CD14 ALDH3B1 ABCA10 SEMA3E SIRPB2 LYPD4 SPATA9 MMP23B FBXO43 FREM1 NPDC1 NAALAD2 NAV2 OAZ3 FPGT-TNNI3K FABP6 MMP2 UPK1A WWC1 DUSP6 TMEM125 SELPLG FGG SHBG CKAP4
BMAL2 CSTA ANKRD20A4P F2RL2 SYTL5 NECAB2 UTS2 RASD1 CHST3 AFF2 LRRN4CL UGT2B11 SGK1 GDF2 TRIM29 SPINK4 KCNT2 ELF3 CD4 CLUL1 C1QL1 ASTN1 SGCB ADAMTS20 MRGPRE
C1orf220 PCDHGA9 ACP3 JAZF1 SCARNA13 NRN1L OVGP1 MSR1 C2orf78 SEMA3G CDH15 TNNT3 FAM151B CNTNAP4 PFN2 MORC4 S100A5 SERPING1 CA9 SYNGR4 EML6 ZNF836 FLJ21408 KLF7 CACNA1H
DHRS9 CLEC4A PEDS1-UBE2V1 CD226 TRAF1 BCAS4 SLC2A10 ZNHIT2 CXCL1 ENTHD1 LMCD1 PAG1 ITGA6 UPB1 OLFM3 BTN1A1 MTUS2 DSC1 SDS CYP27A1 MYO1G ZFHX2 FRAS1 SYT14 LRRTM2
CABP1 PGLYRP4 TMEM130 NLRP7 GSDMA IL7R NPR1 RGPD8 PRKCE SYNPO2 PURG DTX3 CATSPERE B3GNT3 LYNX1 TSPYL5 CTAGE10P ZAR1 SRL ABCA4 TOX DNM1P35 KLF15 TRIM73 ASS1
H3C1 NOTCH3 EGFL7 TTC23L KCNH4 CLDN4 ITGAX SUN3 TMEM37 PGM1 HAL PDE6G OTUD1 COL6A3 EMP2 MLLT3 HLF LBP ARHGAP42 FBXO32 SLAMF7 STON1-GTF2A1L OSM SLC4A3 HOXD8
